CPC004 HCC515 24H-nsc 663284-10.0
Homo sapiens, Enrichr library LINCS L1000 Chem Pert

Set type: genes differentially expressed after treatment with a drug or compound
Resource: https://clue.io/

Up-regulated or higher (145):
AASS ABCA4 ACAA2 ACTG1 ADAM11 ADCY2 ADCYAP1 ADSL AK2 AKAP9 AKR1B1 AMDHD2 ANP32A APEH APOE AQP1 ARHGAP28 ARHGEF3 ARSD ASRGL1 ATP11A ATP6V0E1 BAP1 BFSP2 BSPRY
C11orf71 CACNG4 CACNG5 CALM3 CAPRIN1 CCDC30 CCDC59 CCKAR CCKBR CCL25 CCR9 CD44 CDC40 CDH3 CDHR1 CEP76 CFH COPZ2 CPD CRBN DERA DGAT1 DICER1 DPF2 DPM2
DTL EIF4E2 EPHX2 EPS8 ERLIN1 ESR1 ETV2 FAAP100 FAM149B1 FBXL12 FERRY3 FNBP1 FOXC2 FOXRED2 GABRB3 GJB3 GLP2R GNAI3 GNAZ GPR22 GRN HEBP1 HEMK1 HIGD1B HINT1
HLF HLTF HNF4G HNRNPAB HOMER2 HSD17B11 HSP90B1 HSPH1 HTR5A IFT122 IGHM INF2 INTS9 ITGB3 ITPR1 IVD KAT7 KHDRBS3 KIF5C KLHL21 KNL1 LAP3 LOXL3 MELK MPC2
MPIG6B MYCBP2 NABP1 NOSIP NPBWR2 NPEPL1 NPR1 NR0B2 NR2F6 NREP NSDHL NSMAF OR10H2 PAGR1 PAX4 PHGDH PKP3 PLCE1 PMM2 PMP22 PNLIPRP2 PRCP PRPF18 PRY PTK2B
RAD50 RAP1GAP RARB REEP4 REEP5 RNH1 RPA1 RREB1 SH3BP5 SIRT3 SLC27A3 ST3GAL6 SYNGR3 TANC2 TBC1D1 TRIM13 UBQLN2 WASHC3 WASHC4 ZNF586

Down-regulated or lower (209):
DCAKD CRYZ PRKACA PUF60 BEND5 H2AC8 ATXN7L1 RPL39L CHRNE ARSB EMX1 CASP10 CDC14B DIO1 CACNA1I ETV5 LSR FBXW4P1 CDH2 NRTN DNPH1 AKR1C1 ABCD1 GPRASP3 GFI1B
NRIP1 CSGALNACT2 ZC2HC1C EVA1B DBN1 CCDC28A CNOT4 NR4A3 HESX1 ADO DEGS1 ELP5 CPNE1 ADCK2 FGF18 BLNK LAGE3 GUCY1A2 LMF2 ANGEL2 GLRX CALU DOT1L GRK3 ASCL1
GAD2 CDKN1C PPP1R13B CD27 GSTZ1 CALR TGFBR2 PVR FLAD1 ANAPC5 EIF5A CRYAB NRSN2 CASP2 GART COMT BTN3A1 GCAT ARL1 ILK POP4 FERMT2 CRB1 TIMM17B IL1B
CCL5 TSLIG2 CCDC28B DLK2 ERG28 APPBP2 LINC00472 ATP5MJ MEF2C ABCE1 CCDC33 PSME2 DDX54 WIPF2 CCT3 CRISP3 CSPG4 RRN3 ATP6V0E1 ADGRB3 EHD1 EGFR ADD3 PPIG CDKL5
ADK ELMO1 CENPA DAXX CRK DNAH3 ASB1 OXCT1 ABCC3 TP53BP2 AMOT CBLB DNAJA2 CPS1 CD86 HK2 CTTN EHMT1 CLOCK CD47 FGFR1 COPS8 IDH2 CNTLN CREBBP
CD84 XBP1 ARNT COPE FUBP1 INTS3 HIF3A NR2E3 HBB BABAM2 FGFR2 GPATCH3 ACOT7 BLOC1S1 EBP ARHGAP33 CNTNAP1 HPCAL4 CLPP NENF DICER1 GTF2A1 ALDH1A2 NRP1 PAF1
CES3 DENND4A DHRS7B GK ARHGAP32 SLITRK2 TOR1A CLDN9 DUSP3 ACTB C2CD2 ZNF862 AKTIP CHL1 ATP6V1D GMIP ADCY2 FRAT1 ACO2 DIDO1 RPN1 GARNL3 ZNF821 ETF1 ARHGDIB
ARAP3 CMAHP ADAMTS7 HROB COPB2 CLEC7A COL5A1 B4GALT7 EIF4G1 ESRP2 STAT5B ADI1 TFDP1 CHST3 PRKCI ALDOB COL4A6 BAD HAT1 ZDHHC6 CSNK2A1 CBFA2T2 PSMB10 APRT CLN3
CCDC121 CASKIN2 CAPRIN1 DCP1A CAPNS1 TMEM267 FMO2 EPB41L1 COX7A2
